Organism: Homo sapiens
Source: Enrichr library TF Perturbations Followed by Expression
Set type: genes differentially expressed after knockdown, knockout, mutation or overexpression of the named gene
Resource: http://www.ncbi.nlm.nih.gov/geo/

Up-regulated or higher (441):
PTGES, S100A11, MT-ND6, SH2B3, EIF4G2, MAPRE1, MYL12B, BCL2L1, MT2A, NABP1, ATP5PB, EFTUD2, WDR1, PTPRF, UBE2V1, ZNFX1, PFN1, PRDX3, TRAM2, TMSB10, MAP2K3, TCP1, EEF1G, TMED2, COTL1,
HMGB1, MTMR2, BMP2K, RHOC, RPL4, CASP3, EXT1, RPS28, CALM2, OAF, PLEC, RAN, ITGA5, RHOF, PEBP1, GANAB, SLC25A5, RPL27A, TNC, VMA21, IL11, MMP1, ARF3, PTGES3, MT-ND2,
DOCK9, CDC37, EIF4B, LARP1, TUBA1B, MRFAP1, HLA-E, ANKRD33B, EIF3C, POLR2L, RPL6, MT-ND4, AFAP1, SERPINE1, POLR2E, ARPC3, SEMA7A, TOX4, BCL9L, EIF3B, XPO5, RPLP0, FURIN, DDX3X, ETS1,
LAPTM4B, POFUT1, PRKAR1A, TARS1, RAI14, COLGALT1, TOMM20, P3H2, ARHGAP23, FAU, RSL24D1, RPS29, DBN1, TSPAN14, DHCR24, RPS19, GNB4, RPL8, TNFRSF1A, FDFT1, APEH, RPS8, ILK, RPL14, NOL6,
RDH11, NOLC1, BUB3, RPL7L1, SLC39A1, CD9, MKNK2, PPA1, RPS3A, BZW1, UHMK1, NME1-NME2, GXYLT1, AKAP12, NONO, SSRP1, RPL37A, CRIM1, CCT8, EREG, RPL5, H2AZ1, PSMB2, RPS5, RPL41,
RPL7, RPS20, RPL35A, PTX3, ITGA2, RPL7A, MTCH1, CDKN1A, RPL11, RANGAP1, RPS26, ATXN7L3B, LDHB, CCT5, ELOVL1, NPM1, F2R, TMBIM1, EIF6, LRPPRC, CCT3, SHMT2, MGAT4B, EIF4A1, PHB1,
TMED3, MACF1, NCEH1, NUCLEOLIN, HSP90AB1, EIF3I, MAN2A1, GPRC5A, SRGN, ANP32B, PEG10, CANX, SLC25A22, RPLP1, CD276, PSMD3, RPL30, IPO5, TNFRSF21, ANXA1, VDAC1, LIMCH1, RPS25, LARP4, LRRC59,
PPP1CC, TMEM167A, DHCR7, PAPSS2, KRT8, RPLP2, TIMP3, BTBD1, PAG1, ARHGEF2, PDE2A, SLC25A3, CFL2, DDB1, RIC8A, SEMA4B, TIMP2, MYEOV, ARF1, RRM2, PSMC1, RPS24, MCFD2, HSPD1, PANK3,
XRCC5, ATP2A2, NDST1, PTK7, TMEM245, PPIF, MCL1, CTSC, TUBB6, ADGRG1, KPNA2, NEDD4L, GRN, BLTP2, HLA-A, NPTN, RPN2, GNA11, LAMB3, DKK1, RPS6, GOLM1, DDOST, ERCC2, TAF15,
YWHAE, ANKRD1, HNRNPU, ARPP19, CLTC, UBA52, PSME3, HSP90AA1, NR2F2, TNFRSF12A, RMRP, PKP4, SDC4, RPL15, TNFRSF10B, ARF4, PGAM4, RNASE12, TPD52L2, DLGAP5, CSPG4, HNRNPA1, RCN1, KLHL21, P4HB,
RPSA, RPL21, TJP2, NOC2L, APMAP, SH3BGRL3, RCN2, RGMB, G0S2, FLII, DKC1, RPL23A, SMC1A, RPS7, CD82, RPS16, MGLL, IRAK1, RPS21, ERGIC3, TNPO1, TFRC, ADAM9, CCND1, ARAP1,
FARSA, PYCR1, MMP14, NCLN, PLK2, L1CAM, E2F7, RBFOX2, RABL6, SRMS, CAV1, DNAJC5, CPNE3, ATP6AP1, EHD1, GALNT6, DNAJB6, MACROH2A1, TM9SF3, SLC22A5, QSOX1, CLUH, TUBG1, CRTAP, MKI67,
PLAT, FOSL2, CDCP1, NRDC, ACTG1, GAPDH, MAVS, HMGN2, CD151, RPS2, MYL6, JUN, SLC20A1, EIF4EBP2, GNS, UNC13D, MT-ND5, ASPH, HSPA8, SSR3, DCAF7, RPL18, PTPN11, ECE1, PSMD2,
SMURF2, H3-3B, PLAU, TSR1, EEF2, TGM2, AMOTL1, MORF4L1, STC1, LASP1, RPS13, AMOTL2, PABPC1, IDI1, CLIC1, EIF4G1, UBB, EEF1D, ITGA3, ANKRD52, DICER1, EGFR, HNRNPF, CCN1, RPL29,
BCAP31, FKBP1A, KLHDC3, PCNX4, PYGL, SHISA5, PPFIBP1, NGRN, RPS23, RPS10, PPIA, HM13, RUVBL2, ATP1A1, RPS17, EIF5A, HMGCS1, ATP13A3, ATP5F1A, CLTA, APLP2, CDCA5, ACTB, PLIN3, CD63,
RAB13, APEX1, DUSP5, RPL32, DDAH1, GATAD2A, RPS15, NME2, MT-CO1, FLNC, ZC3H7B, IPO7, RPS3, HLA-B, TMED9, PLXNB2, AXL, RPL23, ATP13A2, IL13RA2, AP2S1, CS, IPO4, PSMD13, NUDC,
TOR4A, AGRN, CNN3, PTDSS1, COX7C, IGSF3, YBX1, MPRIP, TUBB4B, EI24, KRT18, STK40, COL12A1, SLC7A5, CAP1, CD44, CCT2, MORF4L2, HMGCR, DCLK1, TPM3, IER2, ENC1, PRSS23, VARS1,
GPX1, ARHGDIA, ARHGAP29, ATP5F1B, PRDX1, ERBIN, IMPDH2, DST, LYPLA2, PITPNA, SET, CALM3, BOP1, PPME1, CFL1, CCT6A

Down-regulated or lower (159):
AARS1 ABCC1 ABCE1 ACLY ACTN1 ACTN4 AHNAK ALDOA ANTXR2 ANXA2 ANXA5 APP ARHGAP5 ARL2 ARPC5 ATP2B1 BAG3 BAZ2A BMAL2 BNIP3 CAPN2 CAPZA1 CCDC47 CERS2 CHD2
CLIC4 CRYBG1 CTNNA1 CTNNB1 CXCL8 DNAJB1 DNMBP DYNC1H1 ECPAS EEF1A1 EIF1 EMP1 ENO1 ERRFI1 ESYT1 ESYT2 FADS2 FAT1 FLNA FNBP1 FRMD6 FTH1 FTL G6PD GNAI2
GNB1 GNE H1-0 HACD3 HDAC1 HIF1A HIPK2 HMGA1 HNRNPA3 HNRNPUL1 HSP90B1 HSPA1B HSPA5 HUWE1 IDS IGFBP4 INSIG1 IQGAP1 ITGA6 ITGB4 JPT2 KANK2 KLF6 LDHA LDLR
LMNA LMNB2 LRP10 LTBP1 MAP1B MAP4 MAP4K4 MARCKSL1 MBNL1 MCM6 MLEC MT-ATP6 MT-CO3 MT-CYB MT-ND1 MTATP6P1 MTDH MYADM MYH9 MYO10 MYO1E NAMPT NIBAN2 NRP1 NUCKS1
OSBPL10 PALM2AKAP2 PFKP PGK1 PHLDA1 PIP4K2A PKM PLOD1 POLR1G POLR2A PPP1R15A PPP6R3 PRKDC PRPF38B PRPF8 PTGS2 PTMA PTP4A2 PXDN PYGB RAD21 RASA1 RBM39 RBPJ RDX
RND3 RPL3 RRBP1 S100A6 SERPINB2 SLC2A1 SLC7A11 SPRY2 SPTBN1 SQSTM1 SRPRA SUMO2 TGFBR2 TLN1 TM4SF1 TMBIM6 TMEM123 TMPO TMSB4X TNRC18 TOP2A TPI1 TPM4 TPT1 TSC22D1
TUBA1A TUBB2A UBC VCL VCP VIM XRCC6 YAP1 ZMIZ1

Set: EZH2 SHRNA NKI HUMAN GSE95304 RNASEQ
Study: GSE95304
